Organism: Mus musculus
Source: Enrichr library RNAseq Automatic GEO Signatures Mouse
Set type: genes differentially expressed between conditions of a GEO RNA-seq study

Up-regulated or higher (250):
1810030O07Rik, Abca8a, Abhd3, Acads, Adam17, Adamts4, Adgrg6, Ahnak, AI987944, Ajuba, Akt2, Aldh6a1, Alms1, Amotl1, Ankle1, Anxa2, Anxa5, Arap1, Arfip1, Arhgap5, Arhgef10, Arsk, Atad5, Atl3, Atp7b,
Bcas1, Bche, Bora, C2cd3, CAAA01147332.1, Cald1, Cav1, Cdc14a, Cdh19, Cdk5rap2, Cecr2, Chd7, Chpt1, Clu, Cmtm6, Col4a5, Col4a6, Cpne3, Cpq, Ctdsp1, Ctdsp2, Ctnna1, Ctso, Cyp4v3, D3Ertd751e,
Dbx2, Ddr1, Dennd4c, Dennd5a, Dnmbp, Dpy19l3, E2f6, Ecm2, Ednrb, Efcab14, Egfr, Ehd2, Emc8, Emp1, Enpp6, Nbl1, Epdr1, Erap1, Erbin, Ets1, Etv6, Evi5, Fam120a, Fam53b, Fap,
Fas, Fermt2, Foxo4, Frk, Fubp3, Gab1, Gabpa, Gabpb2, Gjc3, Glycam1, Gm10033, Gm45234, Gm5526, Gna13, Gng11, Gpr101, Gpr146, Grin3b, Grtp1, Hdac8, Hepacam, Heph, Herc6, Hipk1, Hspb1,
Hspb8, Hvcn1, Ifi202b, Il33, Inhbb, Inppl1, Ipo8, Jag1, Kat2b, Kcnip3, Kdm3a, Kif1c, Kif7, Lair1, Lamp2, Limd1, Lims1, Lix1, Llgl1, Lmf2, Lrig3, Ltbr, Macroh2a1, Mavs, Mcur1,
Mob3b, Mocs1, Msn, Mt1, Mt2, Mtfr2, Mtss2, Myo10, Myrf, Naaa, Nap1l1, Ncapd2, Nek9, Nfe2l2, Nfia, Nim1k, Nin, Nnt, Cnp, Nqo2, Nr3c1, Nr3c2, Nras, Ntsr2, Numa1,
Olig2, Osmr, Otud7b, Parp3, Parp4, Pbxip1, Pcdhgb4, Pcnt, Pdf, Pdgfrl, Pdlim5, Pea15a, Peak1, Phldb2, Pipox, Pla2g4a, Plaat3, Plekhf1, Plp1, Plscr4, Plxnb1, Pnpla7, Pola2, Pold1, Ppfibp2,
Ppp1r12a, Mbp, Pros1, Ptbp3, Pttg1ip, Rab43, Resf1, Rftn2, Rfx3, Rhog, Ripk1, Ror1, Rorb, Rxra, S1pr3, Sall3, Sbno2, Scaf11, Scand1, Septin2, Septin8, Serpinh1, Sft2d2, Sfxn2, Sgk3,
Sgpl1, Sh3bp4, Shc1, Sirt2, Slc27a1, Slc39a12, Slc41a1, Smoc1, Snap23, Snx33, Sox1, Sox21, Sox8, Spata13, Spta1, Sqor, Swap70, Synpo2, Tapbp, Tef, Tfeb, Thrsp, Tirap, Tln1, Tlr3,
Tmbim1, Tmem47, Tmem63a, Tril, Trim12c, Trim34a, Trp53i13, Trps1, Tsc22d4, Tspan15, Tssk1, Txnrd1, Vax1, Vezf1, Vim, Vtn, Vwa5a, Wdfy2, Wipi1, Zeb1, Zfp219, Zfp275, Zfp664, Zim1, Zswim4

Down-regulated or lower (250):
C1qtnf3, Lrrc3b, Gm10273, Slc26a4, Gjd2, Ca4, Morf4l2, Btbd19, Dnah7a, Rgs5, Cyp2b19, Kdelr3, Chrna6, Ltb, Sms-ps, Col14a1, Col19a1, Cox7a1, Brme1, Rnase4, Pmaip1, Dcst1, Elmod1, H1f3, Tceal6,
Klhdc8a, Tnfrsf8, Irag2, Gm3512, Cmas, Gm8325, Alox5, Dmrt2, Zdhhc2, Lyrm7, Tbc1d2, Slx9, Naip5, Shisal2a, Abcb1a, Stx7, Rhcg, Cyp4x1, E130201H02Rik, Cend1, GM26602, Snrpn, Mb, Mab21l3, Htatip2,
St14, Gm6981, Tesc, Scamp5, Ebp, Lnpk, 6430548M08Rik, Kcns1, Gpnmb, Ankra2, Zc2hc1a, Anxa11, Tnfaip8l3, Lipo3, Drd5, Prkcd, Trappc2, Hoxc13, Pde8a, Ankrd34a, A930033H14Rik, Tmco4, Mllt11, Ndufa10, Kbtbd13,
Tmod1, Gm20768, Gm3739, Gm13034, Sp6, Pm20d1, Nipal2, Cimip3, Frmd3, Ino80c, Hapln4, H2bc4, A130051J06Rik, Slc35f4, Cmpk1, Lrp2bp, Ola1, Tmprss2, Tesmin, Hnf1b, Exph5, Ica1, Piezo1, Irag1, Adap1,
Efna1, Slc17a8, Ankrd31, Slc43a3, Ttll1, F11r, Gabrg2, Gnat1, Vopp1, Cops3, Il1r2, Pgam1, Lyplal1, Gm10923, Icam1, Cmbl, Ca7, Shpk, Pstpip1, Drgx, Psmb9, Hmgcll1, Alx4, Serpina3g, H2bc21,
Got1, Tango2, Siae, Mlycd, H2ac6, Plau, Timm9, Gata4, Dock2, Itfg1, Wt1, Pamr1, Ripk4, Fcgr3, Angel1, C1qtnf1, Nup62cl, Lipo2, Emid1, Kcnh3, Krt222, Zfp599, Plpp6, Map3k6, Dipk1a,
Shisa3, Cdc50b, Scn4b, Plin3, Slc5a4b, Mocos, Ca12, Them4, Cyp2f2, Apoc1, Trbc2, Mapk3, Tex11, Rbm11, Adgre5, Prpf19, Pfkfb1, Ptpn3, Mgmt, Mmd, Gm45140, Bnip5, Moap1, Rph3a, Grik1,
Snca, Efcab6, Slc38a4, Adrb2, Ccdc91, Plscr5, H4c11, Unc93b1, Elf4, Wars1, Irf6, Angpt2, Bpifb1, GM20678, Kcnq4, Zpld1, Htr7, Gm3252, Plcxd2, Rnf157, Hoxb9, Hbb-bs, 3110067C02Rik, Tecrl, Gabra4,
Pepd, Vcf2, Alox5ap, Rhbdl2, Anapc15, 9930012K11Rik, Hpse, Gm2974, Dhh, Psma3, H1f1, Lemd1, Ccdc160, Crip1, Ifnlr1, Rnf14, Klhl5, Myl12b, Igfbp4, Smim18, Ldoc1, Smpdl3b, Plek2, Xbp1, Clvs2,
Snap47, 1600029O15Rik, Atp2a3, Morf4l1, Grb14, Nectin4, Vsnl1, Slc12a8, Mcidas, Vstm5, Synj2, Cntn5, Prune1, Spp1, Spock3, Snurf, Hoxb13, Fgf5, Prickle4, Iqcf5, Jph2, Epb41l3, Trmt10a, Rtn1, Cmklr2

Set: Tbx3 Defines Hypothalamic Melanocortin GSE119883 1
Study: GSE119883
